BRD-K24496482_SB590885_SKBR3_3_h_1.11_um
Homo sapiens, Harmonizome dataset LINCS L1000 CMAP Signatures of Differentially Expressed Genes for Small Molecules

Set type: small molecule perturbation
Association: gene-small molecule associations by differential expression of gene following small molecule perturbation
Measurement: gene expression by L1000 assay

Increased expression (35):
- 1060P11.3
- AGR2 (anterior gradient 2, protein disulphide isomerase family member)
- ATF3 (activating transcription factor 3)
- BST2 (bone marrow stromal cell antigen 2)
- CDKN1A (cyclin dependent kinase inhibitor 1A)
- CXCL8 (C-X-C motif chemokine ligand 8)
- CXCR4 (C-X-C motif chemokine receptor 4)
- DUSP4 (dual specificity phosphatase 4)
- EDN1 (endothelin 1)
- EGR1 (early growth response 1)
- F3 (coagulation factor III, tissue factor)
- FHL2 (four and a half LIM domains 2)
- GDF15 (growth differentiation factor 15)
- GSN (gelsolin)
- IER3 (immediate early response 3)
- IFI27 (interferon alpha inducible protein 27)
- IFIT1 (interferon induced protein with tetratricopeptide repeats 1)
- IGF2BP3 (insulin like growth factor 2 mRNA binding protein 3)
- INPP4B (inositol polyphosphate-4-phosphatase type II B)
- L1CAM (L1 cell adhesion molecule)
- LGALS4 (galectin 4)
- NRIP1 (nuclear receptor interacting protein 1)
- PLAU (plasminogen activator, urokinase)
- PLK2 (polo like kinase 2)
- PLPP3 (phospholipid phosphatase 3)
- PNKP (polynucleotide kinase 3'-phosphatase)
- RHOBTB3 (Rho related BTB domain containing 3)
- RND3 (Rho family GTPase 3)
- RPS4Y1 (ribosomal protein S4 Y-linked 1)
- RYR1 (ryanodine receptor 1)
- SLC2A10 (solute carrier family 2 member 10)
- SST (somatostatin)
- STMN2 (stathmin 2)
- TIPARP (TCDD inducible poly(ADP-ribose) polymerase)
- UAP1 (UDP-N-acetylglucosamine pyrophosphorylase 1)

Decreased expression (34):
- ACSL1 (acyl-CoA synthetase long chain family member 1)
- AKR1C1 (aldo-keto reductase family 1 member C1)
- ARHGEF3 (Rho guanine nucleotide exchange factor 3)
- ASXL2 (ASXL transcriptional regulator 2)
- CADM1 (cell adhesion molecule 1)
- CHI3L1 (chitinase 3 like 1)
- COL11A1 (collagen type XI alpha 1 chain)
- CPA3 (carboxypeptidase A3)
- CSTA (cystatin A)
- CTSC (cathepsin C)
- CYP4B1 (cytochrome P450 family 4 subfamily B member 1)
- FGF13 (fibroblast growth factor 13)
- FOLR1 (folate receptor alpha)
- GATA2 (GATA binding protein 2)
- ID1 (inhibitor of DNA binding 1)
- ID2 (inhibitor of DNA binding 2)
- IGHM (immunoglobulin heavy constant mu)
- IGLV3-19 (immunoglobulin lambda variable 3-19)
- IRS2 (insulin receptor substrate 2)
- ITM2A (integral membrane protein 2A)
- MAGEA3 (MAGE family member A3)
- MAGED1 (MAGE family member D1)
- MNDA (myeloid cell nuclear differentiation antigen)
- POSTN (periostin)
- SEPHS1 (selenophosphate synthetase 1)
- SERPINA1 (serpin family A member 1)
- SFTPB (surfactant protein B)
- SFTPD (surfactant protein D)
- STK26 (serine/threonine kinase 26)
- TARP (TCR gamma alternate reading frame protein)
- TM4SF1 (transmembrane 4 L six family member 1)
- TPD52L1 (TPD52 like 1)
- VCAN (versican)
- VLDLR (very low density lipoprotein receptor)
